Organism: Mus musculus
Source: Enrichr library RNAseq Automatic GEO Signatures Mouse
Set type: genes differentially expressed between conditions of a GEO RNA-seq study

Up-regulated or higher (250):
Aqp10-ps Rasa4 Igkv6-17 Ell3 Apol7b Clec4b1 Zfp763 Exd2 Wdr95 Rab38 Cdk5rap3 Patj Igkv8-30 I830077J02Rik Ighg3 Plcl2 Zfp180 Adipoq Zfp160 Fbxo31 Il18 Pcyt2 Zik1 Heatr1 Mapk13
Cpsf6 Sntb2 Ttbk2 Or2m12 Kifc1 Lamtor3 Kifap3 Gp9 Pimreg Lrp1 Psmd12 Ceacam16 Igkv4-61 Stx16 Fgfrl1 Apobr Lair1 Cars1 Zfp78 Klhdc9 Gm5511 Cep120 Vmac Palb2 Olfm1
Spice1 Krt18 Tlr13 Terf2ip Efhc1 Ctla2b Ttc14 Hpgd Gm14434 Angptl4 Igkv4-57-1 Ctnnbl1 Erlin2 Map1b Igkv9-120 Myof RP23-328F3.4 Styx-ps Rassf4 Zfp639 Scfd2 Slc38a9 Tmem106a Sel1l Igkv4-81
Ska2 Igkv15-103 Gp1ba Gtf2b Smad5 Zfp65 P2ry13 Med27 Miso1 Slamf9 Ctso Trem2 Gm15446 Klhl7 Ahcyl Klri2 Il7r Brd3 Igkv4-54 Fcer1g Mettl1 Evi2 Fcna Dis3l2 Seh1l
Txndc16 Orc5 Fam76b Hepacam2 Ffar2 Prex1 Zfand4 Man2c1 Mtmr10 Amy2a5 Tns3 Sidt1 Itsn2 Gm44126 Fggy Dusp3 Sh3bp5 Igkv4-80 Alas1 Top3a Pira1 Igkv2-137 Saxo4 Cx3cr1 Dapl1
Tceanc Abca6 Spag5 Nfam1 Cox6a2 Lrrk2 Cul4a Asah1 Mmp25 Csf1r Zc3h6 Hfe Lrrc75b Fen1 Fkbp1b Fkbp7 Anapc5 Tsx Taf9 Rab39a Igkv6-32 Dmd Zfp715 Mefv Kntc1
Arhgap21 Igkv4-58 Cat Cxadr Tspan2 Igkv12-89 Krt80 Septin11 Ccdc88c Tyrobp Igkv4-71 Oaz1-ps Cenpf Spns3 Cd177 Galnt9 Ndc1 Cyb561d1 Ccdc15 Heatr3 Gm18829 Slamf7 Slc25a51 Mtss2 Acvrl1
Igkv4-70 Mtg2 Prc1 Ckb Lars1 GM10718 Golga4 Nifk Elf4 Cd209d Ccdc14 Siglech Klra2 Nfrkb Adora2b Brms1l Sgk1 Ldhd Il4i1 Thumpd1 Gm6548 Tnfaip1 Zeb2 Nhej1 E2f3
Zfp784 Slc35a4 Mettl25 Ints14 Ttc13 Prxl2a G2e3 Bcl11a Lcn4 Csf2rb2 Wdr62 Pals2 Efl1 Nvl Tgfb3 Rab30 Bmx Kif18a Klra9 Rpa1 Mrpl46 Clec7a Igkv4-86 Ttll1 Steep1
Urb1 Spef2 Iffo1 Eci2 Cnr2 Fasl Meak7 Cfap20 Gm2663 Nudt1 Zfp174 Tlr2 Plbd1 Phf20l1 Gm4631 Cbx5 Snap23 Naaa Mn1 Gramd2a Tubgcp2 Ube2w Tasl2 Tgfbr2 Adgrl2

Down-regulated or lower (250):
Wnk4, 4930486L24Rik, Il1r2, Rin2, Gm43467, Bckdhb, Nxt1, Ccdc69, Adora2a, Ints11, Washc5, Ifi27, Tmem167b, Os9, Dmac2, Zfp750, Bag4, Mapk12, Efnb3, Rnps1-ps, Zfp319, Gm6733, Dpp7, Shf, Ociad2,
Sv2a, Ctc1, Ltbp4, Nxn, Susd6, Lypla2, Zbtb25, Acot7, Sgip1, Fads2, Cdk2ap2, Fos, Sccpdh, Polq, Lrig1, Ticam1, Wdfy3, Msantd4, Acss2, GM28048, Dock10, Arhgap20, Pgm1, Peli2, Atp6v0c-ps2,
Hmces, Ascc3, Lamtor3l, Opn3, Tnip1, Mpst, Tnfaip3, Sft2d1rt, Entpd4, Fmo1, Nfya, Gm2897, Tmem69, B3gnt7, Ccr8, Kifc2, Slc9a9, Entpd6, Ltb, Gpr83, Mapkbp1, Tpst2, Saal1, Ociad1, Tmem14a,
Csnk1d, Vsig10, Btg1, Fbxo22, Fryl, Mcfd2, Nr3c1, Cd83, Plxnb1, Wdr31, Ube2h, Gm5796, Borcs8, Klhl10, Jam3, Nsmce3, Tubd1, Psma4, Jrk, Usp54, Ap5z1, Camk2b, Ahcy, Batf, Zbtb1,
Rnf121, Pglyrp2, Exoc7, Sh3bp5l, Gimap1, Tcea2, Actg2, Ppp1r21, Nrip3, Bcam, Prkca, Tcam1, Jak2, Slc35d1, Apobec2, Gm3411, Fscn2, Egr1, Nfkbiz, Fam177a2, Asb2, Rps2-ps10, Tmprss3, Wnt2b, Tfe3,
Nxnl2, Csf1, Rab5c, Podnl1, Vcp-rs, Rai14, Rexo4, Lsr, Psmd3, Gm3373, Mrfap1, Cacul1, Fbxl9, Cd82, Parp10, Gm14308, Ofd1, Dnajb5, Fasn, Pcdhga7, Pcdhga10, Cdk5r1, Lrp12, Krt87, Gadd45b,
Tspan6, Timm21, Zfp189, Mmp15, Noct, Sfpq, B3galt2, Pear1, Bace2, Sec22a, Tmtc4, Plagl1, Tle3, Caskin2, Cnot12, Zfp772, Scn11a, Dus3l, Gorab, Slc39a4, Trp53bp1, Cpeb2, Mis18a, Gm2735, Mthfsd,
Rpl17-ps5, Vpreb1a, Iqcc, Pdcd1lg2, Rec8, Flywch2, Slc9a1, Zfyve19, Lrrc20, Ephb6, Trim41, Bcas1, Galm, Rufy3, Klc3, Setd5, Dtd1, Pln, Zfp219, Rgs10, Izumo1r, Dalrd3, Ficd, Bin1, Slc9a5,
Pdcd1, Ggt7, Ubtf, Pds5b, Ppp1r16b, Ninj2, Pou2af3, H2-T23, Snx14, Hif1a, Cd81, Ggct, Ranbp6, Rln3, Cdkn2b, Hps4, Itgb7, Fbxl15, Slc12a4, Mob3c, Vill, Fsd1l, Map7, Arl5a, Palm3,
Nup35, Zfp3, Grhl1, Chpf, Slc25a15, Socs5, Nanos1, Slc25a25, Reep3, Tbc1d8b, Dkk3, Eea1, Hapstr1, Junb, Gimap8, Cbr1b, Zfp866, Il10, Zfp862-ps, Tnfrsf1b, Prr5, Itga9, Kctd1, Inka2, Entpd4b

Gene list: Junb Tregs Mus Musculus GSE129060 1
Study: GSE129060
